Organism: Homo sapiens
Source: Harmonizome dataset CM4AI KOLF21J CRISPRi Gene Perturbation Atlas
Set type: gene perturbation
Association: gene-gene perturbation associations by differential expression of gene A following perturbation of gene B
Measurement: gene expression by RNA-seq

Increased expression (229):
PDE6A, TM4SF20, CCNB3, TBX15, SIRPB1, CCDC63, FCGBP, TMEM100, UCP1, MTTP, CASP6, NDST4, GLUD2, PDE6C, SLC6A3, MEGF9, COLEC10, NIPSNAP3B, SCN2B, PPBP, MUC1, TSGA13, C6orf58, SIGLEC1, NFAM1,
ATOH8, GALR2, SPACA3, MAS1, THEMIS, OR5AS1, NPC1L1, IRX3, CD226, NPIPA2, TBX10, TTLL2, ADH1C, PBOV1, GPR21, LYNX1, ARSF, REN, PER3, TNS4, CPB2, VWC2L, SPMIP1, SEPTIN14, GBP4,
KY, CLDN16, RHCG, STMN4, MYL10, CSAG3, SOAT1, SMIM41, TMEM268, G6PC1, PPIAP39, CSP2, CFAP276, TEX13D, GSTT4, DEFB131B, SOFU1, CABCOCO1, PLPP4, COX8C, NOXA1, FGFBP1, PCDHB12, KLHL33, FRMD7,
SCARA5, ACR, NRN1, NDRG1, ELF4, IL4I1, CFAP99, NXPE2, MAL, OOSP1, OPN4, TMEM179, PRR18, GZMM, TLR5, IL6, OR2A12, TMEM236, LY86, KRT13, HMGCS2, CPA2, CBX8, MAB21L1, CYS1,
GABRR3, POU2AF1, URAD, DHH, KLK11, IL21R, CTAGE4, AQP6, JMJD4, CABP7, CTF1, NIM1K, OR56A3, LCNL1, TESPA1, TNR, GSTT2B, S100A14, SST, ZC3H11D, SNRPD2, INSL6, RASA4, SERPINB2, KRT39,
OPALIN, GBX1, WNT4, TEX29, EVI2A, NYX, CYTH4, RGS8, HLA-DQA2, UBALD2, CRYBA1, C7orf33, CRHBP, TP63, PRSS38, NR5A1, PRTN3, CD27, FOXS1, MAGEB17, DNAH8, SNTN, PTCRA, NAT16, PKM,
GLT6D1, FGF10, HHIPL2, MT1B, SYTL4, PARP15, PLA2G1B, BANF1, CDAN1, ANGPTL7, SIRPB2, ANXA8, NNMT, GFY, VTCN1, ACKR1, ABHD1, PTGDS, PRSS55, OR14A2, ACTR3C, VAT1L, ZNF302, RIPOR3, RAB3IL1,
PRR19, SLC24A4, TF, MDH1B, FBP1, HRH4, TNS2, OVOL3, PCIF1, KLF2, BIRC3, ZNF704, AZIN2, EHD2, GPRC5C, WDCP, RPL29, TRIM36, NKTR, C1orf35, STC1, LAMTOR4, RFNG, PHF13, RBM5,
FAM184A, AFMID, C12orf43, DDX27, MYLIP, HINT1, RHOB, RNF38, FXN, LRRC8A, TSPAN7, PLXDC2, NUBP1, TPM1, PWP2, EMSY, CXXC1, DCTD, CTNNA2, GUCY1A2, LRRC75A, CTDSP2, MED11, ZNF718, RASA2,
MED13L, SFXN4, SLC16A9, C22orf39

Decreased expression (113):
- CXCL2 (C-X-C motif chemokine ligand 2)
- RASL10A (RAS like family 10 member A)
- TMSB15B (thymosin beta 15B)
- RBM8A (RNA binding motif protein 8A)
- JOSD2 (Josephin domain containing 2)
- EIF3CL (eukaryotic translation initiation factor 3 subunit C like)
- HTR4 (5-hydroxytryptamine receptor 4)
- STKLD1 (serine/threonine kinase like domain containing 1)
- MBNL3 (muscleblind like splicing regulator 3)
- C19orf85 (chromosome 19 open reading frame 85)
- FAM153A (family with sequence similarity 153 member A)
- NUTM2A (NUT family member 2A)
- IFIT5 (interferon induced protein with tetratricopeptide repeats 5)
- TRIM69 (tripartite motif containing 69)
- RORC (RAR related orphan receptor C)
- DNAJC5G (DnaJ heat shock protein family (Hsp40) member C5 gamma)
- RFESD (Rieske Fe-S domain containing)
- THRSP (thyroid hormone responsive)
- PRSS35 (serine protease 35)
- PTK6 (protein tyrosine kinase 6)
- ACOT12 (acyl-CoA thioesterase 12)
- MYO16 (myosin XVI)
- KCNRG (potassium channel regulator)
- ITIH6 (inter-alpha-trypsin inhibitor heavy chain family member 6)
- VSTM2B (V-set and transmembrane domain containing 2B)
- BTK (Bruton tyrosine kinase)
- MAFK (MAF bZIP transcription factor K)
- DEF6 (DEF6 guanine nucleotide exchange factor)
- EGFL8 (EGF like domain multiple 8)
- NLRP2 (NLR family pyrin domain containing 2)
- GIP (gastric inhibitory polypeptide)
- CLPB (ClpB family mitochondrial disaggregase)
- CYP2F1 (cytochrome P450 family 2 subfamily F member 1)
- CLDN14 (claudin 14)
- MBLAC2 (metallo-beta-lactamase domain containing 2)
- RADX (RPA1 related single stranded DNA binding protein, X-linked)
- KIFC2 (kinesin family member C2)
- XIRP2 (xin actin binding repeat containing 2)
- NSG2 (neuronal vesicle trafficking associated 2)
- CFAP100 (cilia and flagella associated protein 100)
- PLA2G2A (phospholipase A2 group IIA)
- ACSS2 (acyl-CoA synthetase short chain family member 2)
- H2BC13 (H2B clustered histone 13)
- PSMB1 (proteasome 20S subunit beta 1)
- GCNT7 (glucosaminyl (N-acetyl) transferase family member 7)
- SIDT1 (SID1 transmembrane family member 1)
- DCDC2B (doublecortin domain containing 2B)
- ALX3 (ALX homeobox 3)
- ATP6V0A4 (ATPase H+ transporting V0 subunit a4)
- GOLGA6L4 (golgin A6 family like 4)
- RGS22 (regulator of G protein signaling 22)
- GAB3 (GRB2 associated binding protein 3)
- IGFBP5 (insulin like growth factor binding protein 5)
- TCEA1 (transcription elongation factor A1)
- PALM (paralemmin)
- ABCB5 (ATP binding cassette subfamily B member 5)
- CNGB3 (cyclic nucleotide gated channel subunit beta 3)
- PNLIPRP1 (pancreatic lipase related protein 1)
- LAIR1 (leukocyte associated immunoglobulin like receptor 1)
- OLFML1 (olfactomedin like 1)
- C9orf43 (chromosome 9 open reading frame 43)
- DXO (decapping exoribonuclease)
- PSMD12 (proteasome 26S subunit, non-ATPase 12)
- HMGCL (3-hydroxy-3-methylglutaryl-CoA lyase)
- CNR1 (cannabinoid receptor 1)
- DAZL (deleted in azoospermia like)
- SUV39H1 (SUV39H1 histone lysine methyltransferase)
- ANAPC16 (anaphase promoting complex subunit 16)
- SETD2 (SET domain containing 2, histone lysine methyltransferase)
- COL12A1 (collagen type XII alpha 1 chain)
- HSH2D (hematopoietic SH2 domain containing)
- ZXDB (zinc finger X-linked duplicated B)
- EWSR1 (EWS RNA binding protein 1)
- GDI1 (GDP dissociation inhibitor 1)
- ENO3 (enolase 3)
- DMTF1 (cyclin D binding myb like transcription factor 1)
- NUDT8 (nudix hydrolase 8)
- LRRC4B (leucine rich repeat containing 4B)
- STRN3 (striatin 3)
- ZSCAN5A (zinc finger and SCAN domain containing 5A)
- MYRFL (myelin regulatory factor like)
- CLCN2 (chloride voltage-gated channel 2)
- VASH1 (vasohibin 1)
- CLDN15 (claudin 15)
- NSD1 (nuclear receptor binding SET domain protein 1)
- DNAJC2 (DnaJ heat shock protein family (Hsp40) member C2)
- DCLK2 (doublecortin like kinase 2)
- NOS2 (nitric oxide synthase 2)
- UPK2 (uroplakin 2)
- MYNN (myoneurin)
- LLPH (LLP homolog, long-term synaptic facilitation factor)
- DNAH5 (dynein axonemal heavy chain 5)
- SLC38A4 (solute carrier family 38 member 4)
- SYMPK (symplekin scaffold protein)
- MTDH (metadherin)
- C1QTNF2 (C1q and TNF related 2)
- PYGO2 (pygopus family PHD finger 2)
- MRPL51 (mitochondrial ribosomal protein L51)
- ARSL (arylsulfatase L)
- CALCR (calcitonin receptor)
- CDC14B (cell division cycle 14B)
- MTUS1 (microtubule associated scaffold protein 1)
- RBKS (ribokinase)
- CMKLR2 (chemerin chemokine-like receptor 2)
- PRIMA1 (proline rich membrane anchor 1)
- POFUT2 (protein O-fucosyltransferase 2)
- BAG5 (BAG cochaperone 5)
- CBFB (core-binding factor subunit beta)
- LRP3 (LDL receptor related protein 3)
- CARMIL2 (capping protein regulator and myosin 1 linker 2)
- CYP2S1 (cytochrome P450 family 2 subfamily S member 1)
- PLEKHH1 (pleckstrin homology, MyTH4 and FERM domain containing H1)
- PRDX4 (peroxiredoxin 4)

Gene set: ABCG4
ATP-binding cassette, sub-family G (WHITE), member 4. The protein encoded by this gene is included in the superfamily of ATP-binding cassette (ABC) transporters. ABC proteins transport various molecules across extra- and intra-cellular membranes. ABC genes are divided into seven distinct subfamilies (ABC1, MDR/TAP, MRP, ALD, OABP, GCN20, White). This protein is a member of the White subfamily and is expressed predominantly in liver tissue. The function has not yet been determined but may involve cholesterol transport. Alternate splice variants have been described but their full length sequences have not been determined. [provided by RefSeq, Jul 2008] (NCBI Entrez Gene Database, 64137)
